Set: KDM5D
Organism: Homo sapiens
Source: Harmonizome dataset LINCS L1000 CMAP CRISPR Knockout Consensus Signatures
Set type: gene perturbation
Association: gene-gene associations by differential expression of gene A following perturbation of gene B
Measurement: gene expression by L1000 assay
lysine (K)-specific demethylase 5D. This gene encodes a protein containing zinc finger domains. A short peptide derived from this protein is a minor histocompatibility antigen which can lead to graft rejection of male donor cells in a female recipient. Alternative splicing results in multiple transcript variants. [provided by RefSeq, Apr 2009] (NCBI Entrez Gene Database, 8284)
Link: https://ncbi.nlm.nih.gov/gene/8284

Increased expression (250):
RPS4Y1, EIF1AY, TUBB6, CDCA4, GNAS, LSM5, MAP7, CXCL14, OLFM4, KDM5D, CXCL10, CXADR, IFIT1, PFKL, ZNF586, DEFB1, QPCT, PAK1, SELL, GNG11, WASHC4, SERPINI1, CXCL11, TCL1A, CXCL9,
DACH1, SNAP25, UGT2B17, COL11A1, NETO2, CCNC, HOPX, DDX3Y, PLXNC1, RNASE6, COL10A1, ARG1, FABP1, RGS10, ISG15, PLK1, BEX1, KLK5, S100A10, CD52, CDH1, MMP11, HEBP2, DEGS1, SERPINF1,
HAL, CD99, CLCA1, TYRP1, MBL2, SNX10, PTK2, COL18A1, MYO6, FAM13A, LGALS2, PROM1, TXNDC9, NUP58, CRABP2, KLF6, GREM1, SPARC, RAB38, PID1, STAP2, CD27, S100A12, SPINK4, MARCKSL1,
PHACTR2, L1TD1, SDS, ZG16, EREG, CHKB, EVI2A, MAPK6, DSG1, DSP, GZMK, NHS, RNF138, THY1, ASPN, RIPOR2, TUBA1A, NPTX1, NMU, RTP4, MX1, PDZK1IP1, DSC2, USP9Y, PSMA6,
PLAAT1, GGCT, MX2, PLS3, PIEZO1, ZNF395, CNIH4, MZT2A, CLC, PHYH, STAG3, PBLD, NELL2, HPCAL1, CBX3, CEP70, EFNA1, CEP15, GRB14, SH3BGRL, AKAP8, METTL5, GSTO1, NPTX2, FST,
FBXO28, JCHAIN, CPVL, CST6, RSAD2, P4HA1, SGCB, PGAM1, CA2, NVL, ADK, IFITM3, CTH, TOX3, QDPR, PAN2, CCND2, MARCKS, NRIP3, SMARCA1, CEACAM8, PCK1, NPEPL1, SPINK1, TUBB2A,
PARP8, ELK3, FCN1, KLK7, PLBD1, RORA, SLC25A15, F2R, RPS5, TACC3, AIF1, LGALS13, IFI44, HS2ST1, ADGRA3, IPCEF1, AKR7A2, BANP, SATB2, IFIT5, PRKACB, NINJ2, AXL, HSDL2, FASN,
DSE, SLC26A3, SUMO3, S100A7, EPB41L4B, IFNGR2, GMFG, MYCL, THAP12, TTTY15, ESR1, TUFT1, MYLK, LORICRIN, PCSK6, FGFR1, PON3, LEFTY1, AP3S1, SOWAHC, ALDH7A1, ACOT9, CCNB1IP1, SNRPG, EAPP,
CDH3, ZNF544, RTL8C, PPP1R2, CD36, HOOK1, NT5E, FCMR, SLC47A1, DYNLT1, RBM3, SEPTIN10, TMEM45A, IMPA2, ACAT2, GSTM3, IDI1, NAXD, ZSCAN31, ORC1, IRX5, MB, SLC19A2, TMEM126B, RAPSN,
ETS2, VTCN1, ARHGAP45, FYB1, S100A2, FASTKD1, WDR7, CTSV, DHCR7, NME4, RIDA, RUBCNL, LY96, UBE2D3, LAPTM4B, ESD, KCNJ15, SHTN1, SLC19A1, APOBEC3B, GULP1, PDGFC, ADAMDEC1, MS4A12, DEFA5

Decreased expression (250):
COG7, SMC1A, AKR1C2, IGFBP5, TNC, XIC, S100P, MYBPC1, LGALS3BP, MUC5B, EFEMP1, NFATC3, CLU, BHLHE41, PTN, C14orf132, MTUS1, COL6A3, GPM6B, CSRP1, NTS, CHI3L1, SSBP2, TRIB2, CHRDL1,
PHLDA1, AQP3, TNFAIP2, AKR1C1, AGR2, ITGB4, SPRED2, NPIPB3, C3, IGFBP2, TGM2, SOBP, AKR1C3, TMEM100, CA12, COLEC12, ALDH1A1, CYP1B1, PLCB1, CP, MUC5AC, EGR1, PSIP1, DHRS2, CD38,
ABCG2, MGP, SPRY2, NTRK2, RRAGA, MSMB, MAP1A, SORBS1, FXYD3, CTSW, ALDH3A1, ATP1A2, FABP4, IL1R1, NEDD9, FABP5, TMT1A, ITM2A, SYNM, TSPAN8, NPAS2, LCP1, MPPED2, GLOD4, CFI,
PRKCA, SEMA3G, TNFSF10, MAOB, COL1A2, DLK1, FMOD, TRRAP, WNT5A, TTN, ABCC3, FN1, DLD, PTGS2, KRT81, LRIG1, G0S2, ID4, ALCAM, IL17RB, PSCA, SLPI, LTBP1, HLA-DRA, FIS1,
TPBG, C1R, ACADVL, IKBKE, KRT13, SLN, AGTR1, IGLL1, NELL1, FHL1, MECOM, FAM107A, SCPEP1, TARP, BAMBI, TSPAN7, SLC14A1, TMEM164, KAZN, STRA6, HPGD, DKK1, BCAT1, STC2, SERPINE2,
GPD1L, BCL3, RCBTB2, SEL1L3, EYA1, BCL6, CASP2, SLC12A2, ALDH2, TWIST1, MEIS1, MN1, AKR1B10, KYNU, RBM34, SEC14L1, LDB2, OPHN1, HSPA8, DOK5, BCL2L1, TLE4, SFRP1, ADH1B, PALLD,
PAM, CYP1A1, RRBP1, SLC4A4, THBS4, PLTP, COL21A1, NR2F1, NEAT1, IGFBP4, GSTK1, ALOX15B, POLR3E, SRC, ITGA10, CSRP3, SLC1A3, SLC2A1, CNOT4, SMARCA2, NR2F2, DPYD, MAMLD1, DMD, STEAP3,
OFD1, GAP43, PTHLH, RGS13, TGFBR2, TPD52L1, PTPRN2, AQP1, GATA3, CLIP3, HSPA5, FAM3C, MMP7, EGR2, ROBO1, A2M, GABRP, MEN1, NBEA, LPCAT1, GFPT2, CTNS, MEOX2, EIF2S3, DENND1B,
MYOF, LRP4, DAAM1, IL2RG, NES, SPRR3, POLR2I, CXCL12, BMP7, DES, PLPP3, GLUL, TRAPPC3, MLPH, NR1H3, SRRM2, CYBA, PIR, HERC1, CD74, VWF, SPTBN1, CFD, CHST11, CROT,
TEK, ANXA1, ADCY9, TRIM16, FAIM2, MAGEA3, LARP6, DDR2, MYOT, NRCAM, CCL2, GDE1, CALB1, BGN, MEIS2, MFAP4, SRPX, CTSC, POSTN, MAGED1, IL11RA, CREB3L1, HSPB8, PTGER4, CYB5R1
